CRCGN014_HEPG2_3H:E09
Homo sapiens, Harmonizome dataset Carcinogenome Chemical Perturbation Carcinogenicity Signatures

diphenyl-p-phenylenediamine 39.8 um perturbation at 3 h in HEPG2 (Carcinogenome)

Set type: small molecule perturbation
Association: gene-small molecule perturbation associations by differential expression of gene following small molecule perturbation
Measurement: gene expression by L1000 assay

Increased expression (36):
CYCS, HERC6, STAP2, CBR3, ANO1, CXCL2, UBQLN2, STIMATE, SMARCD2, E2F2, PMM2, FZD7, ST3GAL5, KIFBP, ABHD6, GNAI1, TBP, CHN1, CLPX, UBE2A, CCNF, TIMM17B, PLSCR1, KDSR, CTR9,
ATP5F1D, TBXA2R, GRB10, UAP1, TIMM22, CHAF1A, CDT1, MX1, SLC75A1, NPDC1, TMOD1

Decreased expression (38):
ZNF586, CCNB2, IARS2, DNAJA3, TARBP1, VAT1, NISCH, TLR4, SNX11, PECR, CCNB1, TBC1D31, RFC2, ST6GALNAC2, SLC35F2, DUSP11, AURKB, PPP2R5E, SPAG4, AZGP1, SUPV3L1, WASHC4, CASP7, CDK1, NDFIP1,
SPI1, MPC2, GRWD1, TRAPPC6A, HMGCR, RHEB, TTC27, TRMT13, SCCPDH, TCTN1, EIF2D, ATP6V1A, NRIP1
